Silenced gene: CGRRF1
Species: Homo sapiens
Database: CM4AI KOLF21J CRISPRi Gene Perturbation Atlas, Harmonizome

Up-regulated genes (237):
CFAP65, DRD3, GJB1, DAB1, DEFB131B, TACR3, VAMP3, MRLN, SHISA8, OTOP3, CNTN6, PNOC, NELFB, SLC1A5, ADAD2, JAG2, FZD1, ITGA11, RNASE1, APOE, HMX3, PTPRM, SLC16A8, CYB5R1, ANKRD62,
FAM131C, CFAP299, GRIN3B, PCDHGA9, SLC2A7, RAD21L1, PCP4L1, ACER3, VWC2L, NPPA, SPRR2F, HRH1, MIP, KHK, AVP, TM4SF19, GREM1, TAS1R1, AFF1, PATE2, TEX11, SLC6A3, PLAAT2, TAS2R40, POLR3K,
CPSF4L, ZBTB17, TDRD1, ABCG1, MORN5, CYP26C1, GREP1, TMEM132E, PDCD7, C6orf118, SLC14A2, C1QL4, GAD1, CHIT1, STAR, TTLL13, LRRIQ4, SPINT4, NWD2, SLC7A4, SP7, ZNF703, IL21R, PCDHGB4, SLC38A3,
CHCT1, PXT1, ALDH3B1, ADAMTS18, CBLN3, MYF6, PHC3, CCDC17, NT5DC1, NAPSA, FOSB, PNLIPRP2, THRSP, TYROBP, CRYBA1, GDPD3, SULT2B1, CYP2F1, SCGN, PLA2G5, ZNF835, CBY2, CTRL, G0S2, GRIP1,
RAD23A, CCR4, ILRUN, ABTB1, GUCY2D, PGAM1, P2RX3, MAPRE3, TRPM2, MLX, LRRC56, SERPINE1, SHE, TMEM275, OR5A1, GALNT9, H2BC1, KCNH4, ATG9B, SERPIND1, FBN3, NEURL1B, TMT1B, KLF7, CLPSL1,
COXFA4L2, IGSF22, LPA, OR2AG2, DMBX1, HCRT, DNASE1L2, GYS2, TRPA1, GCNT3, OR13G1, ZMYND11, IGSF10, APLN, PBOV1, CHCHD10, TEX48, GABRR1, SLC6A13, AADACL3, IDO2, PRTN3, GPR12, GABRB1, CALY,
IL18R1, PCDHA13, CLEC20A, OR5P3, TLR6, JAKMIP1, OAS1, ABLIM3, IGIP, CARHSP1, PTH1R, KAZALD1, GSTA1, PROB1, MESP2, SOCS4, S100A1, ACAN, GUCY2F, PHOX2A, INKA1, LGALS9, FAIM2, CAPS, TAL2,
WNT3, RERGL, TMEM102, TM4SF1, GPR132, FAM107A, NPY2R, C5orf58, CATSPERZ, GPR18, DRC1, TMC3, C10orf105, SLC17A8, C16orf86, RAD51C, TEX101, NXPE1, GPR143, PNMA5, UPK3B, LRRC19, LAMB4, ADAMTSL2, MPLKIP,
REP15, CIST1, PCGF2, CARD6, RDH5, WFDC13, CFAP206, CFAP157, C1orf162, TMPRSS7, OCM, BDH1, PADI4, BCL2, PCDHB13, NPL, MTDH, BLOC1S3, CTXND1, NHLH1, AKR1D1, GBP4, IP6K3, CD22, FNDC9,
P2RY8, PKD2L1, ZNF277, SPAAR, SPATA22, VWA3B, FBXW9, MYO16, GMNC, PTH2, PSMA8, ANKRD66
